ATM
Homo sapiens, Harmonizome dataset LINCS L1000 CMAP CRISPR Knockout Consensus Signatures

ATM serine/threonine kinase. The protein encoded by this gene belongs to the PI3/PI4-kinase family. This protein is an important cell cycle checkpoint kinase that phosphorylates; thus, it functions as a regulator of a wide variety of downstream proteins, including tumor suppressor proteins p53 and BRCA1, checkpoint kinase CHK2, checkpoint proteins RAD17 and RAD9, and DNA repair protein NBS1. This protein and the closely related kinase ATR are thought to be master controllers of cell cycle checkpoint signaling pathways that are required for cell response to DNA damage and for genome stability. Mutations in this gene are associated with ataxia telangiectasia, an autosomal recessive disorder. [provided by RefSeq, Aug 2010] (NCBI Entrez Gene Database, 472)

Link: https://ncbi.nlm.nih.gov/gene/472
Set type: gene perturbation
Association: gene-gene associations by differential expression of gene A following perturbation of gene B
Measurement: gene expression by L1000 assay

Increased expression (250):
NFATC3, MT1E, MT1G, MT1H, MT1F, LTF, MT1X, HSPB1, SERPINB9, EIF5A, AKAP12, MSMB, PHLDA1, CYP4B1, S100P, SERPINA3, GPRC5A, LYZ, MT1HL1, CCN2, HOXC6, FGF13, MPO, IFITM1, NR2F2,
CYP1B1, HSPH1, SLC4A1, CLEC11A, CHP1, OLFM4, IKZF1, MT2A, ALDH1A1, SERPINF1, EIF2S3, CEACAM5, XIC, FGFR1, MGP, DLK1, IL6ST, HSPA1A, POLR1D, H2BC5, NANS, GYPC, MKNK2, STEAP1, SERPINA1,
LYN, AQP9, ARMCX2, FIS1, LEF1, TSPYL5, CXCL8, CHRDL1, OAT, SLC35A3, POU2AF1, CXCL1, ANXA3, PCP4, SCNN1A, MXRA7, GABRP, XK, ISG15, QPCT, PEG3, GTPBP8, TRAPPC2, MX1, LIPT1,
RGS4, TAC1, ANXA1, SORD, EPCAM, LBH, CSTA, SELL, ITK, IFI27, NUP58, SORBS2, PARM1, TMC5, SLC44A4, SLC19A2, GUCY2C, P2RX5, BIRC3, AHSP, TCF7, ALCAM, CCL20, CYP2B6, ACP5,
RHOB, AGR2, RBM3, RETREG1, PSPC1, GNPTAB, ARG2, SLC5A6, TMT1A, ISG20, TM9SF3, EEF1D, APOC1, WWOX, LRRFIP1, TSPAN31, SCGB1A1, TGM2, CPOX, SLC6A14, MYO5C, LSM5, RTCA, SEC62, SEC61G,
SEPTIN6, CXCL12, TIMM9, PLAUR, NIBAN1, CADPS2, SNHG32, ATP5MC2, UGP2, RPS17, MMP12, STIMATE, BPIFA1, FKBP14, ZBTB18, IGFBP2, MRPL23, LPGAT1, RPL36AL, NPTX2, G0S2, ZNF277, HOXA10, CKS2, ALDH2,
LGALS13, GOLM1, IFITM2, CHPT1, RGS10, IL6, MOB4, HBB, TXNDC9, SMURF2, ESD, ZNF430, NT5C2, HSD17B12, CERS6, CSGALNACT1, EYA1, ABAT, INSR, KLRB1, ALAS2, C1orf54, GREB1, LY75, DIXDC1,
TMEM135, FKBP1B, FHIT, CXCL5, HSPE1, H1-0, RELN, TBL1XR1, PLSCR1, SH3YL1, SYT1, HTR2B, JARID2, IKBKE, CYBA, HNRNPA1, MT1M, TENT5C, F5, TIMP1, KDM6A, CD38, CYRIA, RND1, ARID4A,
CEMIP, RPS26, ZC3HAV1, TXNIP, FAXDC2, CD3D, MYB, RAB3B, GNA14, COX7B, OSBPL8, HIRA, MS4A3, ZBTB10, BCL2A1, GEM, ATP10B, GNG4, ASNS, ARMCX3, PTCH1, PTPRN2, SIAH2, GPM6B, PIK3IP1,
UXT, PLAAT4, RAB21, WFDC2, FXR1, RASL11B, LTB, SAT1, STOM, FXYD5, PTGES, TBC1D15, TRIM22, LSR, ORC6, S100A12, DCPH1, RASA4, CDS1, CAPN6, CRK, ELF1, FXYD3, CEP15, GPRASP1

Decreased expression (247):
MAP7, CXCL14, TIMM22, ADO, ACKR3, FST, CXCL9, HTRA1, NPR3, IMPA2, TIMP3, KRT14, CX3CR1, PKM, AHNAK2, AKR1C3, HPGD, KRT17, PODXL, AKR1C2, GSTM3, AGAP1, PFKP, CXADR, S100A2,
PCK1, SPINK2, CHI3L1, DAB2, ASPH, DSP, KLK5, NR2F1, LIMCH1, TSKU, OLFML2A, NDRG1, MEIS1, BCAT2, NRCAM, EHD2, PPL, OBSL1, AKR1C1, AGT, COL7A1, HSD17B2, PMP22, KRT16, GBP1,
SLPI, F2RL1, ARHGEF12, CALML3, RIPK4, AMDHD2, MBL2, EXT1, AHR, LDOC1, PIEZO2, SSBP2, TSPAN12, LYPD3, TPI1, ACLY, CXCL10, CGA, BBOX1, SCGB2A1, PTP4A3, TSPAN3, MET, AUTS2, SCD,
GLO1, CLEC2B, SUPV3L1, NOTCH1, SFN, EMX2, GPM6A, KIF1B, TYRP1, ADAM28, TMEM45A, DENND4B, TUBB4B, SYNM, SLCO3A1, HPGDS, TNNT1, VPS72, FASN, ADAMTS1, LRP2, TFAP2A, DHRS2, SPATA20, TYMP,
NELL1, INSM1, MTCL1, EIF1AY, ENO1, PAX6, EGR2, GJA1, RPS4Y1, CAPN15, CPE, CLCN3, ANGPT1, SERPINI1, SPINK1, L1CAM, TENT4A, ABCC3, SOWAHC, POGK, MYOF, KRT7, TTLL1, RCAN2, TUFT1,
PAGE1, CXCL11, AQP3, ITPRID2, PDGFD, CTNND1, GDI1, KLK7, COLEC12, PEG10, SPON1, FAM30A, UGT2A3, CDA, HOPX, CADM1, TM4SF1, CNPY3, LGR4, KANK1, FLOT1, LAMA5, LCP1, YTHDF1, KLHDC3,
IGSF3, MN1, VCAM1, BEX3, MTCH1, NECTIN3, TPSAB1, KRT23, TUBA4A, RTN2, CDR2L, NNMT, ALDH3A2, DSG1, TGFB1, PERP, RXRA, CD34, ZNF395, HLTF, G6PD, VSIG4, E2F2, ELN, CYB5A,
FOXF2, TRIB1, LTBP1, AKR1B10, MSRB1, CCT5, PDZK1, SCGN, SLC38A1, SAMSN1, CYREN, DUSP2, CBX1, ASPA, SLC14A1, CD9, RNASE1, MED20, MGAT4B, PSMD10, DDX17, POSTN, PPP1R14B, IDO1, AGRN,
PEA15, MTA1, ANGPTL2, SLC25A1, DIRAS2, KYNU, DOCK4, CALR, MTRR, PPFIBP1, CD69, LGALS2, CREB1, CELSR1, FLRT2, MCTP1, SCGB1D2, IGFBP3, EPHB6, JUND, BTBD3, DPP4, GPX3, MEA1, NVL,
UBR4, NSD2, LAPTM4B, S100A10, GGA1, PPIC, CHD1L, ARFGAP3, DNAJA3, NEAT1, DDX3Y, AURKB, EFNB2, GPR88, SKIC2, TNFRSF1A, HEY1, APMAP, CKAP4, AMIGO2, PLCB3, TLN1
